BB-52-LF37_0.1uM
Homo sapiens, Harmonizome dataset NIBR DRUG-seq U2OS MoA Box Gene Expression Profiles

Dose=0.1uM, Saxagliptin, DP-IV) Inhibitors;DPP-IV;Dipeptidyl Peptidase IV (CD26 targeting DPP4 (Novartis, 11243969)

Link: https://pubchem.ncbi.nlm.nih.gov/compound/11243969
Set type: drug perturbation
Association: gene-drug perturbation associations by differential expression of gene following drug perturbation
Measurement: gene expression by RNA-seq

Increased expression (5):
- CCT7 (chaperonin containing TCP1 subunit 7)
- VIM (vimentin)
- NME1 (NME/NM23 nucleoside diphosphate kinase 1)
- GPS2 (G protein pathway suppressor 2)
- RPL38 (ribosomal protein L38)

Decreased expression (7):
PRAG1, MXI1, MCU, ZNF467, TBC1D4, MGAT5, GTPBP2
